# CPC011 VCAP 24H-trifluoperazine dihydrochloride-10.0

Organism: Homo sapiens
Source: Enrichr library LINCS L1000 Chem Pert
Set type: genes differentially expressed after treatment with a drug or compound
Resource: https://clue.io/

Up-regulated or higher (34):
- CHRDL1 (chordin like 1)
- CORO1A (coronin 1A)
- SPP1 (secreted phosphoprotein 1)
- TGFB2 (transforming growth factor beta 2)
- C1orf35 (chromosome 1 open reading frame 35)
- ZNF83 (zinc finger protein 83)
- BAX (BCL2 associated X, apoptosis regulator)
- ADH5 (alcohol dehydrogenase 5 (class III), chi polypeptide)
- CR2 (complement C3d receptor 2)
- DSG2 (desmoglein 2)
- GHR (growth hormone receptor)
- DNAJC9 (DnaJ heat shock protein family (Hsp40) member C9)
- ETHE1 (ETHE1 persulfide dioxygenase)
- CLINT1 (clathrin interactor 1)
- MSH6 (mutS homolog 6)
- CBFA2T2 (CBFA2/RUNX1 partner transcriptional co-repressor 2)
- ZSCAN12 (zinc finger and SCAN domain containing 12)
- ZNHIT3 (zinc finger HIT-type containing 3)
- FRZB (frizzled related protein)
- ALPK1 (alpha kinase 1)
- ZP2 (zona pellucida glycoprotein 2)
- CDK2 (cyclin dependent kinase 2)
- CPN2 (carboxypeptidase N subunit 2)
- ZNF512B (zinc finger protein 512B)
- ZNHIT6 (zinc finger HIT-type containing 6)
- PROS1 (protein S)
- BATF (basic leucine zipper ATF-like transcription factor)
- CYP51A1 (cytochrome P450 family 51 subfamily A member 1)
- GNB5 (G protein subunit beta 5)
- SLC14A2 (solute carrier family 14 member 2)
- GCAT (glycine C-acetyltransferase)
- EPOR (erythropoietin receptor)
- DMWD (DM1 locus, WD repeat containing)
- APBA1 (amyloid beta precursor protein binding family A member 1)

Down-regulated or lower (12):
NRP1, CCDC144A, C2CD2, ZNF329, KCNMA1, INPP5B, QTGAL, PLEKHH3, FGFR3, KRT4, BHMT2, CASKIN2
